# USP36

Organism: Homo sapiens
Source: Harmonizome dataset CM4AI KOLF21J CRISPRi Gene Perturbation Atlas
Set type: gene perturbation
Association: gene-gene perturbation associations by differential expression of gene A following perturbation of gene B
Measurement: gene expression by RNA-seq

ubiquitin specific peptidase 36. Modification of cellular proteins by ubiquitin is an essential regulatory mechanism controlled by the coordinated action of multiple ubiquitin-conjugating and deubiquitinating enzymes. USP36 belongs to a large family of cysteine proteases that function as deubiquitinating enzymes (Quesada et al., 2004 [PubMed 14715245]).[supplied by OMIM, Jan 2009] (NCBI Entrez Gene Database, 57602)

Increased expression (236):
SERPINA5, ALDH1A1, KCTD21, PLAC1, DCST2, NDST3, SH2D7, MAP3K19, KLF5, EHD2, OVOL1, ZNF536, CFAP210, AP4B1, CYP4B1, KLHL10, KCNS1, SP140L, OR4N2, LRRC8C-DT, SMC1B, HPCAL4, NTRK1, CELF6, TNFRSF6B,
KLHL31, ZNF492, USP26, SLC6A2, ACTL8, CSRP3, GUCA1C, CFHR3, NDRG1, UPK3B, OR2AG2, SLC35G5, DRP2, GMFG, TTLL2, C8orf74, TMEM200C, PTK6, CYP27B1, C2orf78, BRINP3, SLC39A4, SLC25A43, MBLAC1, HGF,
TM4SF1, CNTNAP4, OSGIN1, ECEL1, TNFSF15, OR10A2, AIPL1, CACNA1G, CIMIP2C, GGTA1, PNMA8B, MT4, YIPF7, MYH3, PLCZ1, CEACAM4, TMPRSS7, ACSL6, TEDC1, PLAAT4, EPCIP, ANKRD42-DT, C8orf90, PVALEF, CFAP73,
ARMH2, TENT5D, ITPRID1, DNAAF8, PROZ, TMEM40, XKRX, APOBEC3A, SCRT2, MAG, AGT, THPO, TNFRSF14, CRLF2, PYDC1, TRIM60, BHLHA9, IAPP, MCUR1, GCSAM, MLANA, DLK2, PP2D1, CDKN2A, FAM186B,
ZAN, RNF113B, LTBP2, IL12A, FAM163A, TAS2R50, KLF1, ADAM8, ALDH3B1, ALDH3B2, HSD17B1, BAHCC1, TIGD6, GCOM1, CXCR6, SCGB1A1, TMEM150B, ALDH1L1, MFSD6L, LRRC43, HAMP, ANKAR, S100A14, CRHR1, LMOD3,
CISH, IFI35, LYPD1, LYPD5, TRIM7, LOXHD1, GPR149, KCNA1, GPR68, IP6K3, SMIM17, LMOD1, DLEC1, CYP26B1, ZCCHC12, IGF1, RELN, CHRNA4, SAMD5, C1orf185, ALOX15B, GAD2, IRX1, ICAM2, MST1,
CHRDL2, INPP5K, TRPM8, ZPLD1, TMEM81, ADRA1D, FOXP3, PTPN7, ADGRF5, PRDX2, ACADS, CYP4A22, PLA2G10, PFKFB1, DHRS9, ALDH1A2, CARD6, NUTM2G, ACADL, C10orf90, TRAPPC1, TBC1D14, RCN3, RINT1, ETFB,
TSPAN3, PTPRR, NPY5R, TMEM50B, SAMD10, BICD1, LRRC45, ALKBH5, CPQ, NFKB2, RADX, EXOSC7, CCR10, IQGAP1, DIPK1A, FAM133A, ZNF280C, CC2D1B, LMO2, PARP10, MYO3A, TCF7L1, NSUN4, PIGT, THAP12,
GCA, LY75, PTX3, ANKRD18A, KIRREL3, KLF12, CSNK1G1, NEMP1, ZSCAN32, IKBKB, NHLRC2, EIF3G, ZFP82, TAB1, TP53RK, SLC67A2, CA12, TRIM56, TCEAL9, STRN3, TTC23, TRERF1, RIC1, ARHGEF33, PPP1R1B,
CDK3, TOMM40L, SPRYD3, NEK5, CUBN, GAPVD1, CCDC73, LMNTD2, H6PD, MAGEE1, GAS7

Decreased expression (134):
CRYBB1, DORIP1, LMF1, TCF24, MYOCD, MYRF, SPTLC3, C5orf63, CCDC68, TMEM171, MARCHF10, FCRL5, TGFB3, EYA4, LGR6, RNASEL, EGFL6, SLC26A8, SKIDA1, SMIM41, DPY19L2, PLEKHA2, SCIMP, S1PR1, ZSWIM1,
BBS5, TUBA3D, PCDHA6, DNAI1, TCP11L2, MT1H, GABRB1, SLC45A1, WSCD2, CST6, VSTM5, PCSK4, BANK1, GINS4, MOB2, PPARA, AQP11, HSP90AB1, LYSMD4, CLK4, PRAF2, NMRK2, LDLRAD3, DLL1, OSCAR,
ECM2, SLC35A3, ZFP37, DAPK2, MZT2B, EXOC3, CLDN1, SLC16A13, MAP7D2, DNAI4, ARHGEF4, ZNF641, CCL28, PIK3C2B, PROCR, KNDC1, EVI5L, CRB2, MRPS35, TMEM18, ZFP42, RRP36, SH3BP1, ZMYM1, LRP2,
CKMT1B, ZNF621, MEST, CUL7, TP53I3, ATRAID, CEP57, IRF2BP2, RNF40, GPHRA, CACUL1, ASXL1, TSNAX, EPN1, RPIA, CDCA5, LCOR, BRINP1, SNX32, NFATC4, SEMA6A, RSL24D1, FAM78B, SNED1, DOLK,
CDK2AP1, FRMD8, SDF2, CACNA1D, NSG1, TAX1BP1, PLPBP, NBPF19, TMEM222, GSKIP, HS1BP3, FAM13A, ZNRF1, SCARA3, PRLR, FAM117A, YY1, ATP2A2, MDH2, SMARCAL1, RAB20, ECI1, SNX5, GDF3, CRYZL2P-SEC16B,
USP30, PDLIM3, CHST7, AHCY, ACBD3, MAP3K4, ILKAP, GAPDH, UBE2D1
